Gene list: 3,5-Dichlorosalicylic Acid
Species: Homo sapiens
Database: Enrichr library Proteomics Drug Atlas 2023
Set type: proteins whose abundance changes after treatment with a compound
Resource: https://www.nature.com/articles/s41587-022-01539-0

Up-regulated or higher (150):
- ACAD10 (acyl-CoA dehydrogenase family member 10)
- ADCY10 (adenylate cyclase 10)
- ADGRF1 (adhesion G protein-coupled receptor F1)
- ADGRG6 (adhesion G protein-coupled receptor G6)
- ADGRL1 (adhesion G protein-coupled receptor L1)
- ALG6 (ALG6 alpha-1,3-glucosyltransferase)
- ALK (ALK receptor tyrosine kinase)
- ANKRD18B (ankyrin repeat domain 18B)
- AP1S2 (adaptor related protein complex 1 subunit sigma 2)
- ARL6 (ARF like GTPase 6)
- ARMCX5 (armadillo repeat containing X-linked 5)
- ASPHD2 (aspartate beta-hydroxylase domain containing 2)
- ATG4A (autophagy related 4A cysteine peptidase)
- BANF1 (barrier to autointegration nuclear assembly factor 1)
- BET1 (Bet1 golgi vesicular membrane trafficking protein)
- BHLHA15 (basic helix-loop-helix family member a15)
- BLOC1S2 (biogenesis of lysosomal organelles complex 1 subunit 2)
- C1D (C1D nuclear receptor corepressor)
- CASKIN1 (CASK interacting protein 1)
- CAV2 (caveolin 2)
- CD58 (CD58 molecule)
- CDK17 (cyclin dependent kinase 17)
- CDK8 (cyclin dependent kinase 8)
- CHCHD4 (coiled-coil-helix-coiled-coil-helix domain containing 4)
- CLDN3 (claudin 3)
- CLN5 (CLN5 lysosomal BMP synthase)
- COL17A1 (collagen type XVII alpha 1 chain)
- COMMD3 (COMM domain containing 3)
- COMMD4 (COMM domain containing 4)
- COP1 (COP1 E3 ubiquitin ligase)
- COPE (coat protein complex I subunit epsilon)
- COQ2 (coenzyme Q2, polyprenyltransferase)
- COQ9 (coenzyme Q9)
- CSTF2 (cleavage stimulation factor subunit 2)
- CUTA (cutA divalent cation tolerance homolog)
- CYB561 (cytochrome b561)
- DCDC1 (doublecortin domain containing 1)
- DDT (D-dopachrome tautomerase)
- DPY19L1 (dpy-19 like C-mannosyltransferase 1)
- DYNLRB1 (dynein light chain roadblock-type 1)
- EIF3H (eukaryotic translation initiation factor 3 subunit H)
- ELOB (elongin B)
- ELOC (elongin C)
- EPHA1 (EPH receptor A1)
- ERH (ERH mRNA splicing and mitosis factor)
- ERICH5 (glutamate rich 5)
- ETFDH (electron transfer flavoprotein dehydrogenase)
- FAIM (Fas apoptotic inhibitory molecule)
- FAM110C (family with sequence similarity 110 member C)
- FOSL2 (FOS like 2, AP-1 transcription factor subunit)
- FXN (frataxin)
- FZD1 (frizzled class receptor 1)
- HAUS7 (HAUS augmin like complex subunit 7)
- HDAC8 (histone deacetylase 8)
- HGH1 (HGH1 cochaperone)
- HM13 (histocompatibility minor 13)
- HNRNPA1 (heterogeneous nuclear ribonucleoprotein A1)
- HSBP1 (heat shock factor binding protein 1)
- ICMT (isoprenylcysteine carboxyl methyltransferase)
- ID1 (inhibitor of DNA binding 1)
- IFIH1 (interferon induced with helicase C domain 1)
- IFITM3 (interferon induced transmembrane protein 3)
- JOSD1 (Josephin domain containing 1)
- JUN (Jun proto-oncogene, AP-1 transcription factor subunit)
- KDM5B (lysine demethylase 5B)
- KDM5C (lysine demethylase 5C)
- KMT2B (lysine methyltransferase 2B)
- LDB1 (LIM domain binding 1)
- LYPLA2 (lysophospholipase 2)
- LYSMD2 (LysM domain containing 2)
- MAD2L1 (mitotic arrest deficient 2 like 1)
- MAP3K5 (mitogen-activated protein kinase kinase kinase 5)
- MCTP2 (multiple C2 and transmembrane domain containing 2)
- MLXIPL (MLX interacting protein like)
- MSLN (mesothelin)
- MYL3 (myosin light chain 3)
- MYT1 (myelin transcription factor 1)
- NDUFA3 (NADH:ubiquinone oxidoreductase subunit A3)
- NFIA (nuclear factor I A)
- NUDT18 (nudix hydrolase 18)
- NUTF2 (nuclear transport factor 2)
- OIP5 (Opa interacting protein 5)
- PAIP2 (poly(A) binding protein interacting protein 2)
- PARP9 (poly(ADP-ribose) polymerase family member 9)
- PDIK1L (PDLIM1 interacting kinase 1 like)
- PFDN5 (prefoldin subunit 5)
- POMGNT1 (protein O-linked mannose N-acetylglucosaminyltransferase 1 (beta 1,2-))
- POMP (proteasome maturation protein)
- PPP3R1 (protein phosphatase 3 regulatory subunit B, alpha)
- PRDX3 (peroxiredoxin 3)
- PROSER3 (proline and serine rich 3)
- PTPN13 (protein tyrosine phosphatase non-receptor type 13)
- PVR (PVR cell adhesion molecule)
- RAB11FIP2 (RAB11 family interacting protein 2)
- RAB4A (RAB4A, member RAS oncogene family)
- RHOBTB3 (Rho related BTB domain containing 3)
- RNF168 (ring finger protein 168)
- RPA3 (replication protein A3)
- RPLP1 (ribosomal protein lateral stalk subunit P1)
- RPS4Y1 (ribosomal protein S4 Y-linked 1)
- SASH1 (SAM and SH3 domain containing 1)
- SBNO2 (strawberry notch homolog 2)
- SERPINC1 (serpin family C member 1)
- SF3B4 (splicing factor 3b subunit 4)
- SF3B5 (splicing factor 3b subunit 5)
- SHANK2 (SH3 and multiple ankyrin repeat domains 2)
- SHROOM1 (shroom family member 1)
- SIAH2 (siah E3 ubiquitin protein ligase 2)
- SIDT2 (SID1 transmembrane family member 2)
- SKP2 (S-phase kinase associated protein 2)
- SLC1A3 (solute carrier family 1 member 3)
- SLC30A7 (solute carrier family 30 member 7)
- SMAD1 (SMAD family member 1)
- SMARCAL1 (SNF2 related chromatin remodeling annealing helicase 1)
- SMPD1 (sphingomyelin phosphodiesterase 1)
- SPATA13 (spermatogenesis associated 13)
- SRI (sorcin)
- STARD3 (StAR related lipid transfer domain containing 3)
- STRADA (STE20 related adaptor alpha)
- SYCP1 (synaptonemal complex protein 1)
- SYPL1 (synaptophysin like 1)
- TBC1D22B (TBC1 domain family member 22B)
- TDG (thymine DNA glycosylase)
- TEAD1 (TEA domain transcription factor 1)
- TEAD2 (TEA domain transcription factor 2)
- THSD4 (thrombospondin type 1 domain containing 4)
- TLCD4 (TLC domain containing 4)
- TRMT13 (tRNA methyltransferase 13)
- TSPAN14 (tetraspanin 14)
- TXN2 (thioredoxin 2)
- TYRO3 (TYRO3 protein tyrosine kinase)
- UBE2C (ubiquitin conjugating enzyme E2 C)
- UBE2G2 (ubiquitin conjugating enzyme E2 G2)
- UBQLN1 (ubiquilin 1)
- UBQLN2 (ubiquilin 2)
- UNC13D (unc-13 homolog D)
- VPS41 (VPS41 subunit of HOPS complex)
- WASHC2C (WASH complex subunit 2C)
- WDR37 (WD repeat domain 37)
- WDR76 (WD repeat domain 76)
- WDR89 (WD repeat domain 89)
- YIF1A (Yip1 interacting factor homolog A, membrane trafficking protein)
- ZCCHC10 (zinc finger CCHC-type containing 10)
- ZFYVE9 (zinc finger FYVE-type containing 9)
- ZNF184 (zinc finger protein 184)
- ZNF385B (zinc finger protein 385B)
- ZNF714 (zinc finger protein 714)
- ZNF740 (zinc finger protein 740)
- ZNF787 (zinc finger protein 787)
- ZNF800 (zinc finger protein 800)

Down-regulated or lower (145):
RPL17 RPL18 UBTF ADAT2 SUMO2 EPHX2 RSL24D1 YTHDC1 R3HDM2 CDC25B SRRM1 RPL15 HLA-F DNAH12 HSD17B10 VAPA SEPTIN7 PDIA3 MTF1 SUMO3 HNRNPD RPL13A NAP1L1 PTTG1 LYRM4
DR1 WDR59 MATR3 ULK1 SESN2 RPL11 P4HA1 AZGP1 RAB6D SMPDL3B TBCB ECM1 PGK1 CCT3 CCNF ARID4A SERINC1 MNT DNAJA2 SSB RHBDD1 MACF1 NDOR1 MGST1 MAP3K21
AVEN TPP1 TBC1D1 FN1 RPS6 CSNK1A1L GATAD2B PFN1 TYW3 ILF3 MARVELD3 ENY2 RAB33B FAM13A OAT HSPA1L ACAT2 CALU SATB1 RPL4 TXNRD1 MED7 PRPS1 MCM3 CDS2
ACP1 RPL9 ACSF3 PABPC1 H1-5 SNU13 RBX1 SLC25A21 GFER DENR SYTL1 SFN ARPC4 MAN2C1 TAF15 PPT1 HNRNPAB CDC42 CISD3 PRR3 ALDH3B1 OPTN TRIM29 MTERF1 RPL10
KALRN AP1S3 MRPL46 RASSF7 SUFU FAM162A ALKBH5 HSPA1A TIPIN SARDH KLHL23 TM7SF2 OTC RPS29 ZNF627 ERP29 PIP SSR3 MITD1 RPS27A GDE1 RPL38 AGPAT5 CD63 ACTR3
TMPO RPL37 SRP19 FAM193B L2HGDH REEP5 SLC22A5 BLOC1S3 STX5 CD46 UQCRB TRIM62 ZYX HNRNPU USP38 TMOD2 UPF3A TFAM GTF2F1 DROSHA
